Organism: Mus musculus
Source: Enrichr library Gene Perturbations from GEO
Set type: genes differentially expressed after knockdown, knockout, mutation or overexpression of the named gene
Resource: http://www.ncbi.nlm.nih.gov/geo/

Up-regulated or higher (294):
Abra, Ace, Acta1, Actb, Actg1, Actn4, Adamts1, Adamts9, Adgrf5, Adgrg1, Adgrl4, Adss1, Afg3l2, Agpat2, Akr1a1, Aldoa, Alkbh3, Alpl, Ankrd1, Ankrd23, Ankrd40, Anxa5, Aplp2, App, Aqp1,
Arl8a, Arpc1b, Arpc2, Atf3, Atp1a1, Atp1b1, Atp6v0c, Atp6v1d, Atxn10, B2m, Bdh1, Bgn, Bnip3, Brk1, Bsg, Btg2, Calm1, Calm3, Capza1, Casq2, Cat, Cav1, Ccn1, Ccn2, Ccn5,
Ccnd1, Ccnd2, Cd300lg, Cd34, Cd93, Cdh5, Cdkn1a, Cds2, Cdv3, Cfl1, Cfl2, Churc1, Ciao2a, Ckmt2, Clic5, Cltb, Cltc, Cnih4, Coa5, Col4a2, Col8a1, Comt, Coq3, Cox5b, Cox6b1,
Cox8a, Cript, Ctsd, Ctsl, Cyb5r3, Cygb, Cyyr1, Dad1, Des, Dmpk, Dnaja2, Dnajb4, Dusp3, Dync1li1, Dynlrb1, Ednrb, Egln3, Egr1, Ehd4, Eif4a1, Eif4g1, Ell2, Emp1, Enah, Eno1,
Eno1b, Esam, Fabp4, Fam177a, Fbln2, Fbxo40, Fbxo44, Fdx2, Fhl1, Flnc, Fscn1, Fstl1, Fxyd5, Gabarapl1, Gapdh, Gbe1, Gm10481, Gm12070, Gm13238, Gm13363, Gm3002, Gm3020, Gnb1, Gpi1, Gpihbp1,
Gpr17, Gpx4, Gsta4, Gsto1, H3c10, Hba-a1, Hbb-b1, Hbb-bt, Hbegf, Hif1a, Hsd17b7, Hsp90aa1, Hspb1, Hspb6, Hspb7, Hspb8, Ifitm2, Ifitm3, Ifngr1, Igfbp7, Itga1, Itga5, Itga6, Itgbl1, Jam2,
Kif5b, Kremen1, Lcn2, Lmcd1, Lmod2, Lrrc8a, Lrrc8c, Ltbp4, Ly6a, Ly6c1, Ly6e, Mfap5, Mical2, Mif, Mrpl3, Msrb1, Mt2, Myadm, Mybpc3, Myl12b, Mylk4, Myo10, Nabp1, Nars1, Nceh1,
Ndrg4, Ndufa3, Ndufaf1, Ndufb6, Nherf2, Nmrk2, Nop10, Nppb, Nqo1, Nr4a1, Nr4a3, Nuak1, Nus1, Otub1, Otud1, Pabpc1, Pacsin2, Pakap, Pam, Park7, Pdk4, Pdlim1, Pdlim5, Peds1, Pex19,
Pgk1, Pgm2, Phka1, Picalm, Pitpna, Poldip2, Polr2l, Popdc2, Postn, Ppargc1a, Ppp1r3c, Ppp2ca, Prdx1, Prelid1, Prkar1a, Prnp, Prune2, Psmb10, Ptgds, Ptp4a1, Ptp4a3, Ptprb, Pttg1, Rab3ip, Rap1b,
Rbm3, Rcan1, Resf1, Rgs5, Rhoa, Rhoc, Rn4.5s, Rnu2-10, Rny3, Rras, Rsph3b, S100a1, S100a10, S100a11, S1pr1, Cd36, Sdcbp, Sema7a, Serinc3, Serpine1, Sf3b1, Sftpa1, Sftpb, Sftpc, Sik1,
Slc25a5, Slc38a2, Slc6a6, Smpd1, Smpx, Snora3, Snord104, Snord14d, Snord32a, Snrpn, Sntb1, Sorbs2, Sparc, Sparcl1, Sptan1, Sqstm1, Srgn, Srl, Svep1, Tax1bp3, Tcf25, Tcn2, Thbs1, Timm23, Tmbim1,
Tmem144, Tmsb4x, Tnfrsf12a, Tpm4, Trak2, Trp53i11, Trp53inp2, Tspan17, Tspan7, Twf2, Txn1, Ube2d3, Uck2, Ugp2, Vegfa, Vps29, Wdr1, Xirp1, Xirp2

Down-regulated or lower (306):
Aco2, Ctnna3, Hjv, Tgfbr3, Zfp971, Myl4, Ndufs4, Ccng1, Mylk3, Cox6a2, Tmtc1, Isoc1, Crat, Cox7b, Malat1, Tbx5, Tnni3k, Amd2, Sdhc, Nipsnap2, Glg1, Mb, Uqcrh, Samm50, Eci1,
Dhdh, Dsp, Gata6, Trim63, Tfdp2, Cytl1, Rbp7, Pgam2, Fsd2, Akr1b1, Slc44a2, Grb14, Fyco1, Ppm1k, Fbln1, Ca3, Etfb, Rpl9, Nebl, Corin, Chrm2, Gpr22, Penk, Gm3892, Ttc12,
Dbt, Pik3r1, Ccdc141, Casq1, Strip2, Efnb3, Ctnna1, Canx, Mmut, Nampt, Hopx, Asb15, Zfp992, Slc31a2, Ppp2r3a, Clu, Lamb2, Rsrp1, Sord, Klhl41, Pink1, Clybl, C3, Echs1, Gpc1,
Nexn, Rpl10, Zfp106, Lpl, Pln, Yipf7, Ech1, Ndufb8, Abhd18, Sgca, Lyve1, Atp2a2, Fh1, Slc16a1, Nnt, Rbm24, Phyh, Mpv17, Podn, Fitm1, Reep5, Gsn, Slc25a34, Sdha, Maob,
Perp, Rps15, Dpt, Pkia, Cacna2d1, Slco3a1, Ndufs6, Eno3, Rpl3l, Doc2g, Adra1a, Ndufv1, Agtpbp1, Myl2, Hsd17b10, Ndufb9, Acadsb, Scarna17, Fmc1, Dhrs7c, Bloc1s1, Calr, Atp5mf, Slc4a3, Tuba4a,
Hspa5, Psap, Hrc, Dhrs11, Smim20, Cabcoco1, Myom2, Mdh2, Ndrg2, Stard10, Acadm, Slc2a4, Fhl2, Chpt1, Tmem47, Zbtb16, Ivns1abp, Usp2, Eif4g2, Hdlbp, Ubb-ps, Lclat1, Ogn, Tmem182, Crip2,
Creg1, Ryr2, Myl7, Dynlt1a, Pygm, Ndufs1, Ndufa8, Rpl32l, Atp5pd, Bckdhb, Ghr, Rbfox1, Dusp7, Pfkm, Tmem141, Rhobtb1, Atf7ip, Gm14434, Rpl12, Tcap, Ttn, Palld, Lrrc4b, Acat1, Acss1,
Sspn, 2610005L07Rik, Tuba1b, Lrrc10, Kcnj3, Pla2g5, Nppa, Ivd, Ldhb, Tnni3, Isca1, Scgb1c1, Hhatl, Hsp90b1, Mlf1, Syngr2, Bcat2, Ank, Cap2, Cacna1c, Echdc2, Plin3, Trim55, Dcn, Dgat2,
Plin4, Tpt1, Gdap10, Sgcb, Tmem106b, Tmod4, Psme4, Cmya5, Antxr2, Alad, Nt5dc2, Calcoco1, Tuba8, Cox4i1, Cdh2, Aldh2, Oaz1-ps, Tpm1, Atp5pf, Myoz2, Txlnb, Ppip5k2, Got2, Lgi1, Txnip,
Uqcrq, Psme1, Gstk1, Hadh, Sesn1, Rps5, Uqcr11, Rpl10a, As3mt, Ywhae, Tecrl, Asb14, Myl3, Rpl18, Herpud1, Asb2, Vdac1, Ak1, Ubc, Sh3rf2, Depp1, Arhgap20, Abcc9, Angptl7, Agl,
Atp1a2, Gm5859, Ces1d, Klhl38, Cox8b, Gstp1, Pcdh7, Pcp4l1, Idh2, Rtn2, Sgcg, Apobec2, Tfpi, Mef2a, Idh3g, Tuba1c, Acaa2, Atp5if1, Clip4, Cox7a1, Nme2, Il13ra1, Pdlim3, Art3, Asb11,
Gm8580, Adcy6, Ifngr2, Auh, Idh3b, Ndufb4, Ppp1r3a, Slc20a2, Uqcrc1, Slc27a1, Slc47a1, Mhrt, Arhgap26, Snap23, Gstm2, Myh6, Eef1a2, Lrrc14b, Mgst3, Pdk2, Rab12, Atp5f1c, Tmem65, Kcnj5, Got1,
Aldh6a1, Hadhb, Tmem223, Tnnt2, Fastk, Myl1

Gene list: Idh2 R140Q Allele mouse GSE54838 sample 1119
Study: GSE54838
